# CPC014 NPC 24H-t5212475-10.0

Organism: Homo sapiens
Source: Enrichr library LINCS L1000 Chem Pert
Set type: genes differentially expressed after treatment with a drug or compound
Resource: https://clue.io/

Up-regulated or higher (121):
- PPM1H (protein phosphatase, Mg2+/Mn2+ dependent 1H)
- SSTR3 (somatostatin receptor 3)
- HUS1 (HUS1 checkpoint clamp component)
- SRC (SRC proto-oncogene, non-receptor tyrosine kinase)
- ZPBP (zona pellucida binding protein)
- UBQLN2 (ubiquilin 2)
- CLN5 (CLN5 lysosomal BMP synthase)
- NPEPL1 (aminopeptidase like 1)
- ADH5 (alcohol dehydrogenase 5 (class III), chi polypeptide)
- SIKE1 (suppressor of IKBKE 1)
- SLC3A2 (solute carrier family 3 member 2)
- MTMR7 (myotubularin related protein 7)
- PODXL (podocalyxin like)
- SNHG20 (small nucleolar RNA host gene 20)
- GNAT1 (G protein subunit alpha transducin 1)
- CACTIN (cactin, spliceosome C complex subunit)
- BLTP1 (bridge-like lipid transfer protein family member 1)
- RNASEH2A (ribonuclease H2 subunit A)
- PHKA1 (phosphorylase kinase regulatory subunit alpha 1)
- FOSL1 (FOS like 1, AP-1 transcription factor subunit)
- BSPRY (B-box and SPRY domain containing)
- RFPL2 (ret finger protein like 2)
- PLXNB1 (plexin B1)
- CTRB2 (chymotrypsinogen B2)
- ANGPT2 (angiopoietin 2)
- SERPINB13 (serpin family B member 13)
- EP300 (EP300 lysine acetyltransferase)
- ZNHIT1 (zinc finger HIT-type containing 1)
- MELK (maternal embryonic leucine zipper kinase)
- SRPK3 (SRSF protein kinase 3)
- ASRGL1 (asparaginase and isoaspartyl peptidase 1)
- SLC22A1 (solute carrier family 22 member 1)
- POLR3F (RNA polymerase III subunit F)
- RBM15B (RNA binding motif protein 15B)
- UBR7 (ubiquitin protein ligase E3 component n-recognin 7)
- CFH (complement factor H)
- PPP2R5D (protein phosphatase 2 regulatory subunit B'delta)
- PTMA (prothymosin alpha)
- ANKRD12 (ankyrin repeat domain 12)
- REEP4 (receptor accessory protein 4)
- SLC29A1 (solute carrier family 29 member 1 (Augustine blood group))
- SMC1A (structural maintenance of chromosomes 1A)
- SOX11 (SRY-box transcription factor 11)
- SLC30A10 (solute carrier family 30 member 10)
- SOD2 (superoxide dismutase 2)
- SQLE (squalene epoxidase)
- HSPH1 (heat shock protein family H (Hsp110) member 1)
- ADAT1 (adenosine deaminase tRNA specific 1)
- DYNC1LI1 (dynein cytoplasmic 1 light intermediate chain 1)
- MEIS3P1 (Meis homeobox 3 pseudogene 1)
- CCL25 (C-C motif chemokine ligand 25)
- RPA1 (replication protein A1)
- POLR1HASP (POLR1H antisense, pseudogene)
- ZP2 (zona pellucida glycoprotein 2)
- MICOS10P1 (MICOS10 pseudogene 1)
- RPL31 (ribosomal protein L31)
- SLC27A3 (solute carrier family 27 member 3)
- ADCYAP1 (adenylate cyclase activating polypeptide 1)
- ZNF839 (zinc finger protein 839)
- SPN (sialophorin)
- TBC1D1 (TBC1 domain family member 1)
- RFX1 (regulatory factor X1)
- ZNF586 (zinc finger protein 586)
- C5 (complement C5)
- NBR1 (NBR1 autophagy cargo receptor)
- KCNMA1 (potassium calcium-activated channel subfamily M alpha 1)
- MAP2K2 (mitogen-activated protein kinase kinase 2)
- SLC38A7 (solute carrier family 38 member 7)
- CLN3 (CLN3 lysosomal/endosomal transmembrane protein, battenin)
- ATRAID (all-trans retinoic acid induced differentiation factor)
- MT1G (metallothionein 1G)
- IL16 (interleukin 16)
- RREB1 (ras responsive element binding protein 1)
- PKP3 (plakophilin 3)
- NCR3 (natural cytotoxicity triggering receptor 3)
- NREP (neuronal regeneration related protein)
- ADRA1A (adrenoceptor alpha 1A)
- ZRSR2 (zinc finger CCCH-type, RNA binding motif and serine/arginine rich 2)
- ZNRF4 (zinc and ring finger 4)
- IL6ST (interleukin 6 cytokine family signal transducer)
- PPCDC (phosphopantothenoylcysteine decarboxylase)
- PPP1R14B (protein phosphatase 1 regulatory inhibitor subunit 14B)
- RASL10A (RAS like family 10 member A)
- DVL1 (dishevelled segment polarity protein 1)
- SPPL2B (signal peptide peptidase like 2B)
- HNF4G (hepatocyte nuclear factor 4 gamma)
- IGHM (immunoglobulin heavy constant mu)
- FAM234B (family with sequence similarity 234 member B)
- CSK (C-terminal Src kinase)
- PLXNA1 (plexin A1)
- HSP90B1 (heat shock protein 90 beta family member 1)
- SPINK2 (serine peptidase inhibitor Kazal type 2)
- PRX (periaxin)
- ETV2 (ETS variant transcription factor 2)
- TCP10L3 (t-complex 10 like 3 (pseudogene))
- CTF1 (cardiotrophin 1)
- PLXDC1 (plexin domain containing 1)
- CLCNKB (chloride voltage-gated channel Kb)
- NUBP2 (NUBP iron-sulfur cluster assembly factor 2, cytosolic)
- CD81 (CD81 molecule)
- AKAP9 (A-kinase anchoring protein 9)
- DTL (denticleless E3 ubiquitin protein ligase adapter)
- RGS5 (regulator of G protein signaling 5)
- ERC2 (ELKS/RAB6-interacting/CAST family member 2)
- MBNL1 (muscleblind like splicing regulator 1)
- PTK2B (protein tyrosine kinase 2 beta)
- PKLR (pyruvate kinase L/R)
- IL17RB (interleukin 17 receptor B)
- SRGN (serglycin)
- CYP2R1 (cytochrome P450 family 2 subfamily R member 1)
- ZNF93 (zinc finger protein 93)
- SLC35E2A (solute carrier family 35 member E2A (pseudogene))
- DICER1 (dicer 1, ribonuclease III)
- PLSCR2 (phospholipid scramblase 2)
- BTF3P11 (basic transcription factor 3 pseudogene 11)
- DUSP6 (dual specificity phosphatase 6)
- RPL18 (ribosomal protein L18)
- ZNF84 (zinc finger protein 84)
- GNL3L (G protein nucleolar 3 like)
- CENPC (centromere protein C)
- DPM2 (dolichyl-phosphate mannosyltransferase subunit 2, regulatory)

Down-regulated or lower (52):
- MAPKAPK5 (MAPK activated protein kinase 5)
- DUSP4 (dual specificity phosphatase 4)
- CALM1 (calmodulin 1)
- GFRA2 (GDNF family receptor alpha 2)
- RAB27A (RAB27A, member RAS oncogene family)
- ZNF83 (zinc finger protein 83)
- CNTNAP1 (contactin associated protein 1)
- APRT (adenine phosphoribosyltransferase)
- NTRK2 (neurotrophic receptor tyrosine kinase 2)
- ZNF821 (zinc finger protein 821)
- ATP6V0A2 (ATPase H+ transporting V0 subunit a2)
- ZNF91 (zinc finger protein 91)
- CSH1 (chorionic somatomammotropin hormone 1)
- BHLHE40 (basic helix-loop-helix family member e40)
- CD59 (CD59 molecule (CD59 blood group))
- SEC22B (SEC22 homolog B, vesicle trafficking protein)
- ACTL8 (actin like 8)
- BLK (BLK proto-oncogene, Src family tyrosine kinase)
- CEBPE (CCAAT enhancer binding protein epsilon)
- FAM149B1 (family with sequence similarity 149 member B1)
- DHRS2 (dehydrogenase/reductase 2)
- ASPH (aspartate beta-hydroxylase)
- DGKA (diacylglycerol kinase alpha)
- IKBKB (inhibitor of nuclear factor kappa B kinase subunit beta)
- BAD (BCL2 associated agonist of cell death)
- ARHGAP25 (Rho GTPase activating protein 25)
- KIFBP (kinesin family binding protein)
- CHKA (choline kinase alpha)
- IKBKE (inhibitor of nuclear factor kappa B kinase subunit epsilon)
- ACKR4 (atypical chemokine receptor 4)
- RGS10 (regulator of G protein signaling 10)
- CASP7 (caspase 7)
- CD7 (CD7 molecule)
- AKIRIN2-AS1
- CDH17 (cadherin 17)
- ADGRB3 (adhesion G protein-coupled receptor B3)
- CAPRIN2 (caprin family member 2)
- ZNF862 (zinc finger protein 862)
- POP4 (POP4 ribonuclease P/MRP subunit)
- NR3C1 (nuclear receptor subfamily 3 group C member 1)
- GINS1 (GINS complex subunit 1)
- TJP1 (tight junction protein 1)
- FAM162A (family with sequence similarity 162 member A)
- ATXN7L1 (ataxin 7 like 1)
- STAT5B (signal transducer and activator of transcription 5B)
- REX1BD (required for excision 1-B domain containing)
- COX7B (cytochrome c oxidase subunit 7B)
- ASAP3 (ArfGAP with SH3 domain, ankyrin repeat and PH domain 3)
- CALM3 (calmodulin 3)
- EPAS1 (endothelial PAS domain protein 1)
- CASP3 (caspase 3)
- PRKACA (protein kinase cAMP-activated catalytic subunit alpha)
